Genes Down-Regulated In Neuro2a Htt25Q-ni Vs Htt72Q-ni Vs Htt72Q-i: Transcriptional Signature 1 PMID28743452
Homo sapiens, Enrichr library HDSigDB Human 2021

Study: PMID:28743452
Set type: gene signatures collected for Huntington's disease research
Resource: https://www.hdinhd.org/

Genes (522):
ABCB1 ABCB10 ABCD3 ACAT1 ADAMTS10 ADAT1 ADGRL1 ADNP ADSS2 AKAP8 AMD1 AMMECR1 AMPD2 ANKLE1 ANKRD10 ANLN ANP32E AP1S2 APLF APOE ARGLU1 ARMC1 ASPM ATAD3A ATAD3B
ATAD3C ATM ATP2C1 ATRX AURKA AZI2 BARD1 BAZ1B BCAP29 BCLAF1 BEND3 BIRC5 BIRC6 BORA BRD9 BRMS1L BRWD1 BTBD1 BUB1 BZW1 C1QL1 CAAP1 CACYBP CAD CAMK4
CBX3 CCDC14 CCDC88A CCNB1 CCNC CCNE1 CCNG1 CCT6A CDAN1 CDC123 CDC16 CDC23 CDC25C CDC7 CDK13 CDK2 CDK8 CELF1 CENPA CENPE CENPF CENPH CENPI CENPK CENPL
CENPM CENPN CENPU CEP70 CEP76 CETN3 CGGBP1 CHCHD4 CHD9 CHEK1 CHGA CHUK CISD2 CKAP2 CKS2 CLASP2 CMPK1 CNBP CNST CPSF6 CPT1A CREB1 CSE1L CTCF CUL1
CYB5B CYCS DCK DCTD DDX39B DDX5 DDX56 DDX6 DEK DEPDC1 DGCR8 DHX36 DHX9 DIABLO DICER1 DIDO1 DIMT1 DKC1 DNAJC10 DNAJC9 DNMT1 DOK4 DROSHA DZIP3 E2F2
E2F3 EBP EIF1AX EIF1AY EIF4G2 EIF4G3 ELAVL1 ELAVL2 ELAVL4 EML4 EPB41L1 ERBIN ERCC6L ERI1 ETV1 ETV6 EXO1 EXOC8 EZH2 FAM199X FANCB FANCI FANCM FBXL20 FBXO30
FBXW7 FEN1 FRA10AC1 FTSJ3 GART GCN1 GCSH GEMIN4 GEMIN6 GLE1 GLS GMFB GMNN GNPAT GOLM1 GOLT1B GREB1L GRIA2 GRK4 GSE1 GSPT1 GTF2I GTF3C2 GUCY1A2 H2AX
HADHB HAP1 HAUS3 HAUS6 HEATR1 HEATR3 HELLS HELQ HMGB1 HMGB2 HMGN1 HNRNPA2B1 HNRNPA3 HNRNPAB HNRNPD HNRNPDL HNRNPH1 HNRNPLL HNRNPU HSPD1 HSPH1 HTATSF1 HTRA2 ICE2 IFITM1
IFITM2 IFITM3 IGIP IMPDH2 INCENP ING5 INIP INTS3 IPO11 IRAK1 IRF9 IRS1 ITPR1 IVNS1ABP KAT2B KIF14 KIF20B KIFC1 KLHL42 KMT2A KMT2B KMT5C KNL1 KNTC1 KPNA2
KRCC1 L3MBTL2 LAGE3 LARP7 LETM1 LIN9 LMNB1 LMNB2 LPGAT1 LRIF1 LRPPRC LSM2 LSM3 LSM5 LUC7L2 LUC7L3 MAD2L1 MAGOHB MAK16 MAP1B MAP3K7 MAPK12 MAST1 MASTL MCPH1
MDN1 MED14 MGA MIER1 MIGA1 MLEC MMGT1 MRPL41 MRPL51 MSL1 MSL2 MTF2 MTHFD1 NAA10 NAA15 NAA20 NAA38 NASP NCAPD2 NCOA5 NDOR1 NDUFAF4 NDUFS1 NEDD4 NEIL2
NEK2 NNT NOLC1 NOP2 NOP56 NOP58 NUCKS1 NUCLEOLIN NUDCD2 NUDT1 NUF2 NUFIP2 NUP133 NUP155 NUP205 NUP210 OAS1 ODC1 ORC2 ORC6 OTUD6B OXCT1 PAF1 PAIP1 PARP12
PCF11 PCNP PCNT PCSK6 PDCD7 PDE5A PDS5B PDZD8 PHF11 PHF20L1 PHIP PHTF2 PIDD1 PIGM PITRM1 PKIA PLEKHA6 PLK1 PNO1 PNPT1 POLA1 POLE2 POLE4 POLR1A POLR1B
POLR1E PPHLN1 PPID PPIL1 PPIP5K2 PPP1CC PPP1R15B PPP1R26 PPP1R7 PPP4R3A PRDX3 PRIM1 PRKAG2 PRP4K PRPF19 PSIP1 PSMA4 PSME2 PSME3 PTBP2 PTCD3 PTMA PTTG1 PTTG2 PTTG3P
PUS7 PYGO2 RACGAP1 RAD51 RAD51AP1 RAI1 RAN RANBP6 RASA1 RBBP6 RBM10 RBM12B RBM26 RBM28 RBM3 RBM6 RBMX RECQL RFC5 RFWD3 RIF1 RNF168 RNF7 RPA2 RPA3
RPAP1 RPF2 RPS6KA6 RRP1B RSL1D1 SALL2 SAMHD1 SASS6 SATB1 SEC23IP SELENOI SENP1 SENP2 SEPTIN2 SEPTIN7 SET SETBP1 SETD7 SETDB1 SETSIP SF3A3 SFPQ SFXN2 SGPP1 SH3RF1
SHCBP1 SHMT1 SIAH1 SKA1 SKA2 SKIDA1 SLC10A3 SLC25A4 SMAD5 SMARCAD1 SMCHD1 SMPD3 SMS SNRPD1 SNRPE SON SP100 SP140 SP140L SPC24 SPEN SRSF1 SRSF10 SRSF2 SRSF3
SRSF6 SRSF7 SRSF9 SSB STAG1 STAT1 STK35 STRN3 SUMO1 SUMO2 SUV39H2 SYNCRIP TACC1 TACC3 TARDBP TASOR TCERG1 TCOF1 TERT TFDP1 TFDP3 THOC1 THOC2 TIA1 TIMELESS
TIMM17A TLNRD1 TMED7 TMED7-TICAM2 TMPO TMX1 TMX2 TOMM22 TOMM70 TOP1 TOPBP1 TOR1B TP53BP1 TRA2A TRA2B TRAF3 TRAIP TRIM2 TRIP6 TSPAN13 TSR1 TTC14 TTF2 TTK TUB
TWF1 TYMS UACA UBE2C UBE2E3 UBE2N UBE2NL UBE2V2 UBE4A UBN2 UBP1 UBR1 UCHL5 UPF1 UPF3B UQCRFS1 UQCRFS1P1 USP1 USP10 USP48 UTP20 VBP1 VMA21 WDR62 WDR77
XRCC2 YY2 ZBTB5 ZC3H11A ZC3H11B ZCCHC12 ZCCHC14 ZCCHC18 ZDBF2 ZFC3H1 ZFHX3 ZFP91 ZHX1 ZKSCAN1 ZNF207 ZNF281 ZNF512B ZNF638 ZNF664 ZNF770 ZNF800 ZW10
